# JDP2

Organism: Homo sapiens
Source: Harmonizome dataset LINCS L1000 CMAP CRISPR Knockout Consensus Signatures
Set type: gene perturbation
Association: gene-gene associations by differential expression of gene A following perturbation of gene B
Measurement: gene expression by L1000 assay

Jun dimerization protein 2.  (NCBI Entrez Gene Database, 122953)

Increased expression (250):
RPS4Y1, S100A8, S100A9, KDM5D, LYZ, HBB, EIF1AY, DNAJA3, FGFR3, MNDA, CPA3, CSTA, MMP12, GATM, OLFM4, TOX3, S100A2, FABP4, MPO, S100A12, ADM, PCNA, ADAMDEC1, ELANE, CSF2RB,
KCNJ15, HBD, DEFA4, CA2, CAMK2N1, GCA, SAP30, CLC, SERPINB5, ACKR3, S100P, CXCL10, IKBKE, PHACTR2, PLCB4, SDC2, SLC31A2, CXCL12, JAG1, LSM5, FCGR3B, IDO1, CST7, ARHGEF40, CYB5A,
FOXF1, MMP9, CD36, EREG, MARCKS, PRDX2, PLBD1, MS4A3, CYP4F3, NQO2, RASA4, LGR5, DDX3Y, CRISP3, DMXL2, RGS5, ACOT9, TXN, MAD2L1, HNMT, CFD, HOXA10, BCL2A1, COX7B, GALNT3,
ANXA3, BASP1, GPX2, IL1RN, TMEM204, CXCL9, LITAF, GREM1, PLN, CXCL14, UPK1B, MAB21L2, GRB7, RNASE3, OLFM1, PBX1, PPL, PURA, GATA2, RAB32, DUT, HMGB1, KRT23, SNRPD2, FCN1,
CEACAM8, PPA2, SH3YL1, PLEK, SCD5, NPL, ARAP3, DST, PERP, TP63, COPS4, CXADR, ADAM9, GPI, AQP9, POLA1, HEBP2, SPRR1B, CDK14, TMEM176B, CALD1, SPARC, GRK5, GNAS, TBX3,
COL15A1, NIBAN1, LYPLA1, RPA3, SMYD2, S100A7, FABP5, AK4, CAMP, RAPGEF5, SLC4A1, PFDN4, SET, KCNJ2, KRT13, CDKN1B, LRIG1, STOM, COMMD8, SELENOP, EML4, HACD3, PLS1, PCLAF, PSMD10,
MTHFD1, GPRASP1, CA9, HSD17B2, BPI, LANCL1, FGL2, ENOPH1, MAPK6, ZNF652, USP9Y, SEPHS1, RANBP1, CPQ, WDFY3, SFRP1, G3BP1, KRT6A, DCK, BHMT, ME2, MGAM, GLUL, NDUFS4, PLPBP,
ERLIN2, GNAQ, TLCD3A, SORL1, CCL19, ANPEP, MME, TYRP1, AHSP, CCNA2, BTBD3, TMPRSS4, GAL, UGP2, TLE4, DUOX2, MSH2, PSMA2, HINT1, FBXO3, CLINT1, IL2RB, NDUFB6, SLC9A6, ASPN,
CAND1, DCUN1D4, GINS1, PDZD8, SLC25A37, CEACAM5, URI1, ACSL1, ANKRD46, BID, MANSC1, CORO2A, KRCC1, TACC1, GET1, EGLN3, MNAT1, CHGB, DLG1, AKR7A3, UMOD, KLRB1, AZU1, TMEM63A, CEACAM6,
RMI1, F5, CNOT7, NEMP1, HK2, NUP107, AREG, RRM1, NTS, TCN1, TNFAIP2, ZDHHC6, RPS5, ANP32A, THEM6, FCER1G, GZMA, COL4A5, PSCA, ZMYND11, COX7A1, SRP9, NUP37, CHN1, TNC

Decreased expression (249):
XIC MEF2C CHP1 TFPI2 CCN2 LCN2 SLC1A1 DLK1 FOSB MLPH HSPB8 TNNT1 KLK5 FOLR1 EFNA1 NEU1 CTH APOD IFITM2 IL13RA2 TM4SF1 MAGED2 NPTX2 ISG15 PPP1R15A
WT1 SIRT3 STK10 PEG3 SCG5 PEG10 NPY WIF1 TNNC2 LAMP5 AKAP8L SLC7A5 RAMP1 TNNC1 GREB1 FMOD HSPB1 PLK2 IER5 VGLL4 IFI6 CNPY3 DNTT F3 PRR7
MLF1 QPRT KLK11 CASP10 ESR1 IFITM3 MRPS16 IGFBP1 LGALS3BP MFAP2 AZGP1 STEAP1 NR0B1 MSLN COL2A1 CKM TNFRSF10B RNASET2 NR4A1 SLC7A11 ATF3 FGG NEFH TDO2 NKX3-1
UCHL1 SPINT2 NRXN2 AEBP1 TMSB15A SFTPB RAB5C ERP29 APOA1 ARG2 S100A10 HSPA1A HMOX1 CCK EIF5A KRT19 AMDHD2 IRF7 PENK P3H2 MX1 PARP12 CLGN CHAC1 THBS4
PLP1 ZFP36L1 ODC1 CYBA SERPINA5 SLC67A1 OLFML3 TRIB3 SLC3A2 GULP1 MYL1 CD81 RGS4 COG2 APBB1IP MSMB ALDH1A3 ALDH1A2 SRPX ECM1 HOMER2 NNMT ADCY7 GPRC5B GPR17
ALOX15B MDK SERPINH1 RCBTB2 MYOF AFP YBX3 LEF1 CX3CR1 EGR3 NKX2-1 GRB14 PLAAT1 MAPKBP1 SH3TC1 DHRS2 ADGRG2 GLRX CCL20 H2BC5 GAS6 SERPINA3 MYBPC1 PAEP GNMT
ACTA1 TSC22D1 LAT2 PCSK1N UBE2L6 SQSTM1 RRAD SLPI BCHE TIPARP SLN AKR1C2 SMAD3 PXDC1 IFI35 CFI GFPT2 COL1A2 RHOF MT1M MAOB MVP SCUBE2 NAV3 SCN3A
VPREB1 PFKM MB CLDN3 WWTR1 COLEC12 VPS37B E2F2 P4HA2 SIDT2 PMAIP1 LIF NLRP2 NR4A2 SERPINE1 LYPD1 ST6GALNAC4 TTC39A DCX CSNK1D ERBB4 MICAL1 PYGB AMOTL2 CD1E
KLK10 ABHD2 KLHL41 BRD2 HSPA6 ZW10 PPFIBP1 PCCA DDX11 RHOB KLF6 SLC12A7 FN1 IGFBP6 NID2 CYTH4 ATF4 AP1S1 GUK1 EMP1 ST6GAL1 LMAN2 INHBA MYH3 FGB
CHST11 TEX10 TPD52L1 ABCG2 FHL2 GSN AGR2 NUPR1 KRAS CHI3L2 SC5D MALL PDZK1IP1 PDK4 CIAO2B SPON1 ANXA6 ARF1 PLOD3 TAX1BP3 TNFSF9 TAPBP LGALS9 H2BC12

Link: https://ncbi.nlm.nih.gov/gene/122953
